Ncor1F Cd4Cre Vitro-Generated Th17 GSE138933 1
Mus musculus, Enrichr library RNAseq Automatic GEO Signatures Mouse

Study: GSE138933
Set type: genes differentially expressed between conditions of a GEO RNA-seq study

Up-regulated or higher (250):
Tmem238, Tmem109, Rsph3a, Gm17040, Eftud2, Armc6, Ccr4, Fam110a, Syne3, Crip2, Slc7a5, Map6, Lsm2, Sf3b5, Acot7, Tacc3, Bop1, Akr1a1, Ybx3, Man1a, Ifi211, Birc5, Cyb561, Uqcr11, Nr1d1,
Havcr2, Tsr1, Igsf23, Sod2, Gna15, Lif, Degs1, Lsm4, Phb2, Clvs1, Tarbp1, Garin3, Tent5a, Atp10a, Ccdc86, Rmi2, Ydjc, Rgs1, Klf6, Orc1, Cltb, Tubb6, Tlnrd1, Abcg1, Atf4,
Nolc1, Nop2, Tuba1c, Ddost, Arhgef40, Nln, Gpd1l, Tbrg4, Gsto1, Dthd1, Romo1, Daglb, Edf1, Rpa1, Cd44, Arln, Kit, Lrrc8b, Gm33707, Pkhd1l1, Timm17a, Sdf2l1, Pik3cg, Man2c1, Hint1,
Tigar, Ttl, Cntrob, Clgn, 4933430I17Rik, Myc, Eif4g1, Pop1, Klri2, Fes, Gm7666, Mboat1, Arl4c, Exoc8, Bltp3a, Dusp5, Tbl1xr1, Kdelr2, Slc39a4, Oat, Bysl, Pcbp1, Ly6a, Npm3, Rrp8,
Timm50, Myadm, Ccr1, Mrps18b, Myh11, Ifitm3, Dhrs13, Perp, Jpt1, Pdgfa, Coxfa4l3, Mybbp1a, Cluh, Kcnk6, 1110065P20Rik, Tnfsf4, Nop16, Coq5, Tagln2, Ccne1, Lmna, Klrc2, Slc19a2, Rnaseh2c, Tinf2,
Gart, Hic1, Gadd45b, Ehd1, Cactin, Polr1b, Cox6a1, Nudc, Mogs, Snrpc, Gnas, Nup85, Ermn, Timd2, Ddx39a, Psmd3, 6430571L13Rik, Tagap, Ranbp1, Vim, Nup54, Atox1, Slc25a10, Lmf2, Rrs1,
Lyar, Mrps25, Crip1, Aunip, Gm35106, Cdc34, Xdh, Tuba4a, Mapkapk2, Sgms1, Klrc1, Ier5, Calr, Nop56, Scamp4, Pprc1, Cytip, Emc8, Lrrc8c, Mtap, Gemin4, Agpat4, Aen, Mrpl12, Ezr,
Gtse1, Pdlim1, Ak2, Phlda3, Kpna2, Klf16, Batf3, Stk17b, Cycs, Rrp9, Noc4l, Thy1, Plekhj1, Ifi30, Rsph3b, Actr3b, Htra2, Snrpb, Il10, Pinx1, Havcr1, Hemk1, Cd83, Adap1, Trip13,
Rbms1, Nrm, Wdr74, Ppan, Tnfsf8, Mars2, Cdr2, Atad3a, Rnf180, Cpt1a, Ube2s, S1pr3, Ptgir, Zfp608, Cish, Nip7, Capn2, Gm10145, Rangap1, Ndufb8, Vcl, Atp5f1b, Naa12, Cox8a, Arap2,
Bcl2, Eif3b, Hspbp1, Thop1, Arhgdig, Fcmr, Akr1c18, Cdkn1a, Ube2c, Tnfsf11, Nans, Ifi203, Furin, Piezo1, H2-D1, Pkmyt1, Stoml2, Osm, Gm15428, N4bp1, Sdhd, Prdx4, Txn1, Coro1c, Itpripl1

Down-regulated or lower (249):
Sgpl1 Zswim4 Fst Armcx3 Smim14 Mmp15 Ankrd12 Zfyve1 Rfx5 Nrp2 Zfp317 Jak2 Bend6 Vangl2 Zc3h6 Dapk1 Mtss1 Pls1 Ca5b Ahcyl2 2610008E11Rik Pcyt1b Cnr2 Ltb Zer1
Pik3ip1 Armcx2 Gbp5 Tiparp Orai2 Mfsd1 Zfp874b Tox2 Cdc14b Crebrf Gdpd5 Cerk Trac Cep97 Zdhhc20 Nat8l Tbc1d4 Zmym6 Zfand1 Pik3r3 Krabd3 Mxd4 Fbxl12 Gigyf1 Pou2af1
Prkcq Camk2d Snrk Dusp16 Rdh12 Arhgef18 Tubb2b Plxdc2 Itgae Arhgef9 Zmym5 Zhx2 Sox4 Mbnl2 Dhx40 Pdlim2 Tcp11l2 St6galnac3 Ccng2 Cnn3 Gvin3 Tax1bp3 Slc2a3 Tmem106b Wbp1
Tcf4 Tubb3 Exoc6 Tfdp2 Plekho1 Apol9a Relb Tmem71 Agbl5 Vamp2 Mex3a AB124611 Ipmk Cracdl Casd1 Vldlr Rgs10 Pfkfb3 Slc41a1 Senp7 Maged1 Rin2 Isoc2b Dap Ly9
Derl3 Cd4 Eif2ak3 Tspan9 Jmy Atp8a1 Jup Plcxd1 Maml3 Adam12 Zfp710 Dpy19l3 Usp11 Dnm3 Daw1 Zfyve28 Cdh23 Tut4 Fscn1 Ing4 Serpinf1 Hpcal1 Serinc5 Mt2 Lgals8
Ssbp2 Fbxo27 Pecam1 Ston1 Limd2 Elf1 Mettl14 Lmbr1l Klhl24 Kdm5b Rarg Ighm Creb3l2 Gpm6b Cd1d1 Srgap1 Rnf111 Srpk2 Palld Cd96 Casz1 Klrb1f Trim24 Tbcel Pcmtd2
Mgst2 Mbp Dntt Gm16042 Pak1 Nt5c2 Ptpn5 Armcx6 Ciart Snn Ypel1 Hbp1 Jdp2 Trio Nhsl1 Mbtd1 Prkacb Nsg2 Pdcd4 Zscan2 Atosa Dgkg Ccdc186 Macrod1 Zfp277
Btg2 Sdc1 Gramd2b Cst7 Calcoco1 Klc4 Birc2 Camk2b Gm45062 Zfp260 Scai Rasgrp3 Selenoo Wwp2 Snx33 Ncoa1 Sfxn3 Chst15 Fgd1 Mfge8 St6gal1 Rnf149 Map2k6 Cd84 Cnot12
Mt1 Stac2 Ppp6r2 Gm3650 Dhx57 Fbxl19 Evi2b Ip6k2 Irag2 Cilk1 Pnpla7 Kdm7a Dyrk1b Ctse Rnf19a Kif1b Ncor1 Dnai4 Cdk19 Crbn Stom Lpxn Vwa5a Ikzf3 Ccdc125
Cd27 Pde6d Phactr4 Cmah Ephx1 Csf1 Zfp141 Dzip1 Sestd1 Zfp292 Ints6l Zmym2 Fam117b Arvcf Kdm3a Zfp358 Tnfsf14 Igf1r Il21 Tiam1 Mims2 Fbxl20 Arid4b Ypel2
